Organism: Homo sapiens
Source: Enrichr library LINCS L1000 Chem Pert
Set type: genes differentially expressed after treatment with a drug or compound
Resource: https://clue.io/

Up-regulated or higher (32):
ADCY2, ALDH18A1, ALG8, ARL4C, ASMT, ATXN10, DCTN5, DNAJC9, EHD1, EMC7, ISYNA1, PDE4DIP, PHKB, POLR1HASP, PPP1R14B, PTBP2, PTK2B, PYY, SLC11A2, TAF1D, ZNF839, ZNF84, ZNF93, ZNHIT1, ZNRF4,
ZP2, ZPBP, ZRSR2, ZSCAN12, ZSCAN16, ZYX, ZZEF1

Down-regulated or lower (20):
- ACAD8 (acyl-CoA dehydrogenase family member 8)
- AK2 (adenylate kinase 2)
- AKAP13 (A-kinase anchoring protein 13)
- ALDH9A1 (aldehyde dehydrogenase 9 family member A1)
- ALDOA (aldolase, fructose-bisphosphate A)
- BUB1 (BUB1 mitotic checkpoint serine/threonine kinase)
- CDH10 (cadherin 10)
- CLEC1B (C-type lectin domain family 1 member B)
- COLGALT2 (collagen beta(1-O)galactosyltransferase 2)
- CYP2A7P1 (cytochrome P450 family 2 subfamily A member 7 pseudogene 1)
- HNRNPH2 (heterogeneous nuclear ribonucleoprotein H2)
- HSPH1 (heat shock protein family H (Hsp110) member 1)
- KANSL1L (KAT8 regulatory NSL complex subunit 1 like)
- LPGAT1 (lysophosphatidylglycerol acyltransferase 1)
- MAPKAPK2 (MAPK activated protein kinase 2)
- MELK (maternal embryonic leucine zipper kinase)
- OXCT1 (3-oxoacid CoA-transferase 1)
- TFDP1 (transcription factor Dp-1)
- ZXDB (zinc finger X-linked duplicated B)
- ZXDC (ZXD family zinc finger C)

Set: CPC013 PC3 6H-BRD-K74931283-10.0
